LJP006 BT20 24H-PI-103-10
Homo sapiens, Enrichr library LINCS L1000 Chem Pert

Set type: genes differentially expressed after treatment with a drug or compound
Resource: https://clue.io/

Up-regulated or higher (157):
ESR1, H1-2, AAMDC, INSR, MARCHF8, GRN, BAZ2B, PGGHG, IFI16, SECISBP2L, HCLS1, PDGFRA, MT1G, PLCB1, TNFSF10, ERBB3, GABARAPL1, MT1HL1, CHN2, FAXDC2, NUPR1, PINK1, P4HTM, TSC22D3, IFITM1,
HMOX1, MKRN1, PIK3IP1, WDR19, SOS2, APOD, BCL6, FZD1, MYLIP, MT1H, RPS27L, ARID5B, GAB2, GPM6B, RSRP1, CD44, MT1F, PPBP, GLUL, KLHL24, NEAT1, RALGDS, GULP1, TRAK2, MVP,
PLSCR4, GAA, TPP1, AUH, CPD, COBL, RETREG3, TFPI, RTN2, RRAGD, AKAP8L, YIPF3, CCDC28A, TFPI2, ECHDC2, LXN, CREBL2, NBR1, CCNG2, SCPEP1, HDAC5, CAMLG, MXI1, RBM47, CYTH1,
RAB17, GRAMD1C, HECA, ANKRD10, C1QB, CBLB, CD55, ISCU, NEU1, SOD2, IDS, RAB4A, F13A1, ERBB4, CTSB, TNS1, YPEL5, BACE2, H2BC5, DNAJB2, CFB, CLPX, CDKN1B, HBP1, MT1E,
CHL1, SELENOP, CPVL, LY75, FOXN3, IL6ST, MAP1LC3B, CDIPT, NOS3, SORBS3, PDZK1IP1, ENPP2, POLR1D, SLC35E2B, MT1X, CTSA, DEPP1, FOXO4, SOX4, NRCAM, LGALS8, KLHL21, MYO1D, BTG1, PBXIP1,
N4BP2L1, CRBN, DDX17, H1-0, SMPDL3A, FXYD2, CAST, SAT1, HSD17B11, RETREG2, OXTR, CLEC2B, SATB1, SQSTM1, KLHDC2, H2BC21, NFE2L1, CD59, NPIPB3, CALCOCO1, H2AC6, CBX7, LINC00342, TXNIP, CITED2,
WIPI1, FTH1, ARMCX1, ADCY9, WDTC1, NAV2, SYF2

Down-regulated or lower (143):
AK4, AKR1B10, AKR1C1, AKR1C2, AKR1C3, AMD1, ASF1B, ATAD2, ATP1B1, C1QBP, CAVIN1, CCT2, CCT5, CD24, CDC25A, CDC45, CDC6, CDC7, CDCA3, CDK4, CENPN, CENPU, CKAP4, CKS1B, COL5A1,
CSE1L, CTPS1, CYB5A, CYCS, CYP1B1, DHFR, DTL, EBP, EEF1A2, EGR2, ENO1, EXO1, FABP5, FANCI, FASN, FEN1, FOSL1, GAL, GINS1, GINS2, GTPBP4, H2AX, HBEGF, HELLS, HMGCS1,
HSPA8, IARS1, IGHD, IGKC, INHBA, JPT1, KRT6B, LAGE3, LMNB1, MALL, MAP1B, MCAM, MCM10, MCM2, MCM3, MCM4, MCM5, MCM6, MCM7, MELK, MICAL2, MMP12, MORC4, MPHOSPH6, MRPL12,
MTHFD1, MYBL1, MYBL2, NCAPG2, NELL2, NME1, NTRK2, NUP155, NUSAP1, PARP2, PCLAF, PCNA, PDSS1, PFKP, PGC, PLOD2, PMP22, PNP, PPARG, PRIM1, PRKDC, PRPS1, PSMC3, RAD51, RAD51AP1,
RANBP1, RFC3, RFC4, RFC5, RNASEH2A, RPN1, RPP38, RRM1, RRM2, RTN1, S100A7, S100A9, SDF2L1, SEPHS1, SFN, SKP2, SLC43A3, SLPI, SNRNP25, SNRPB, SPRR1A, SPRR3, SRM, SRSF7, STRA13,
SYNCRIP, TFRC, TIPIN, TK1, TLCD3A, TNFRSF12A, TPM1, TRIP13, TUBB, TUBB2A, TUBB6, TYMS, UBE2N, VRK1, XIST, YWHAH, ZW10, ZWINT
